# METTL21EP

Organism: Homo sapiens
Source: CM4AI KOLF21J CRISPRi Gene Perturbation Atlas, Harmonizome

Up-regulated genes (208):
ABCA10, ABCA9, ACSS1, ADGRD1, ADH1C, AGMO, AJM1, AKR1B15, ANGPTL8, ANKK1, ANOS1, APOBEC4, ARGFX, ARPC1B, ATOH8, ATP5MGL, ATXN10, AWAT1, B3GALNT2, BLVRB, C3orf80, C8orf90, CABS1, CAPN14, CBLN3,
CCDC13, CCNA1, CCNI2, CD226, CDC20B, CDH17, CEL, CENPU, CHMP3, CHRNA5, CIMAP2, CITED1, CLEC9A, COPZ2, CPT1A, CSDC2, CYSLTR1, DACT3, DCDC2, DMRTB1, DNAJC13, DOK7, DPF2, DRC7, DSC1,
DUT, EBI3, EIF4E1B, EPHB3, EPPIN, FAM177B, FAM181B, FAM209B, FAM221B, FKBP7, FMOD, FOSB, FOXR1, FZD1, GABRD, GATA3, GCSAM, GFAP, GH2, GJC2, GSTM5, H1-6, HBM, HEATR9, HEMK1,
HLA-F, HNF1A, HPGDS, HPS5, HSD17B13, HSF5, IDI2, IL17F, IL1R2, IL25, IMP3, ITGA8, KCNJ9, KCNK15, KCNK7, KCNV1, KEAP1, KIF4B, KRT222, KRT8, KRTAP5-11, KRTAP8-1, LBX2, LIPC, LITAFD,
LRRC15, LRRC20, LRRC56, LRRIQ4, LTBP3, MAEL, MAGEA12, MAS1, MEOX1, MIA, MIB2, MRLN, MROH2A, MUCL3, MYEOV, NCKAP1L, NDST2, NIBAN3, NPIPA8, NTN5, NWD1, NXPH3, OGG1, OLAH, OR13A1,
OR1C1, OR4D1, OR8D1, OSTN, PABPC4L, PCDH8, PHF21A, PI16, PLAAT4, PMP2, POLDIP3, POLR1G, PRDM12, PRKAG1, PRR18, PRR4, PRSS22, PRSS50, PRSS54, PSD2, PTGDR, RGS11, RGS21, RGS8, RORC,
RPL7A, RPS3, RRP7A, RUNX3, SCN3B, SCNN1B, SERTM2, SHE, SIRPB1, SIRT3, SIX1, SKOR2, SLC30A9, SLC39A10, SLC6A4, SMAD4, SNX13, SPATA22, SPDYE9, SPI1, SPMIP3, SRPK3, STEEP1, STN1, SUGP2,
SULT6B1, SYCP2, TAS2R43, TBC1D3L, TBX20, TCIM, TDO2, TFCP2, TMEM132C, TMEM255A, TMEM40, TMEM68, TP53I13, TPT1, TPTE, TRPV3, TSPAN8, TTC24, TTC27, TTC6, TXLNB, UBE2Q2, WBP1, WEE2, WNT7B,
WNT9B, ZBED8L, ZFP57, ZFP92, ZNF177, ZNF414, ZNF432, ZNF839
